# CTU2

Organism: Homo sapiens
Source: Harmonizome dataset CM4AI KOLF21J CRISPRi Gene Perturbation Atlas
Set type: gene perturbation
Association: gene-gene perturbation associations by differential expression of gene A following perturbation of gene B
Measurement: gene expression by RNA-seq

cytosolic thiouridylase subunit 2 homolog (S. pombe).  (NCBI Entrez Gene Database, 348180)

Increased expression (229):
KLHL34, AGBL4, GPR37L1, FOXG1, C11orf87, ETV2, SLC12A5, OLFM4, C1orf167, GPNMB, ATP6V0D2, SULT1C4, BBS5, ITK, CXCR5, TSLP, LEKR1, SLC13A5, DOK7, TRPC7, C12orf42, SOWAHA, SPAG6, GPR34, C1orf146,
TXNDC8, UCN, ZBTB42, ACTL10, B3GNT8, AVP, SLC5A7, TBX15, GPR151, MYO16, EPPIN, SCN2B, LGR5, CD160, GPR21, TNFRSF6B, UGT1A3, GJA10, PSCA, ARSI, HPGD, ATF6, FAM221B, LRRC10B, SLC39A4,
SP7, OR2AJ1, KIAA2012, ZNF324B, ASB10, ARHGAP30, CD68, CXCL2, CPB1, AADACL4, TNFRSF4, MAP3K7CL, CATSPERH, GBP3, UNC93A, CEACAM8, TBC1D3L, SLC2A2, TMEM40, MYEOV, FCMR, HNF1A, GIPC3, ERVW-1, H1-6,
SPMAP2L, H2BK1, MINDY4B, ELOA2, ERFE, LORICRIN, DEPP1, MRM2, CCDC9B, ASIC4, GPR83, PP2D1, IL36G, RS1, DNAI2, KLF14, SPDYE6, FOXQ1, STKLD1, AGTR1, LURAP1L, TMIE, WNT11, OLAH, CCR4,
SLC12A3, SLC9A3, ZNF575, DMBX1, OR11A1, ZIC4, ANXA10, CKB, CARD18, HRCT1, SMIM17, NACA2, LRRC3, NGB, GFRAL, PLAC8, USO1, BCL2L15, HAMP, ADIRF, AMER2, CCNI2, CHRM4, PRSS55, LCP2,
GSC2, FNDC1, CCL25, RFPL1, PCDH12, PDZRN4, CATIP, PCDHA13, SERINC4, LAIR1, SLC6A17, GOLGA6A, C20orf144, SPATA9, NOX3, CYSLTR1, BTNL8, KLHL1, SLC13A2, NT5DC4, NAT2, NFE2, RHOJ, GOLGA8J, TWIST1,
ORM2, HRG, PRSS21, COTL1, CLCF1, EPHB3, GOLGA8K, DCLRE1C, UPK1B, LVRN, FAM181B, CHST5, FGF6, LAMP3, TGM1, ADCY9, LAMB3, IFITM10, PLA2G5, DRC1, TEX35, SYTL3, OR51I2, CHRDL2, LRIF1,
KCNA1, IRX4, CEP104, STPG1, BRF2, PTRHD1, PRSS50, ZFAT, RPL30, MGAT5, DGCR6, GUCY2D, AARS2, BRMS1L, NEDD8, STK38, FUT9, SPTY2D1, PFN1, NISCH, CCDC3, NME4, KANK4, TCL1B, FAM43B,
PSD2, LAMP5, MMP15, SCN8A, EVI5, PTRH1, SLC27A4, PPIB, DNAJC11, TUBB2B, DNASE1L1, SKP2, MMP24OS, GNRH1, XG, TRAF1, ANTXR1, CHUK, SDF2L1, H3C7, IQGAP1, PALD1, CUL2, TMEM14C, INAFM2,
VPS37D, SNRPD3, UBA1, RPA2

Decreased expression (105):
- DPP7 (dipeptidyl peptidase 7)
- CAPN6 (calpain 6)
- LRRC37B (leucine rich repeat containing 37B)
- CD48 (CD48 molecule)
- FAM161B (FAM161 centrosomal protein B)
- GGACT (gamma-glutamylamine cyclotransferase)
- ANGPTL7 (angiopoietin like 7)
- USPL1 (ubiquitin specific peptidase like 1)
- PADI3 (peptidyl arginine deiminase 3)
- PM20D1 (peptidase M20 domain containing 1)
- SCN7A (sodium voltage-gated channel alpha subunit 7)
- PIK3R6 (phosphoinositide-3-kinase regulatory subunit 6)
- C2 (complement C2)
- EPN3 (epsin 3)
- MANF (mesencephalic astrocyte derived neurotrophic factor)
- IRF8 (interferon regulatory factor 8)
- RFESD (Rieske Fe-S domain containing)
- CFAP20 (cilia and flagella associated protein 20)
- C1orf53 (chromosome 1 open reading frame 53)
- DOCK4 (dedicator of cytokinesis 4)
- BRINP1 (BMP/retinoic acid inducible neural specific 1)
- ZNF800 (zinc finger protein 800)
- CARD14 (caspase recruitment domain family member 14)
- ZNF613 (zinc finger protein 613)
- EHBP1L1 (EH domain binding protein 1 like 1)
- COL7A1 (collagen type VII alpha 1 chain)
- RNASE4 (ribonuclease A family member 4)
- PCDHA1 (protocadherin alpha 1)
- IL2RB (interleukin 2 receptor subunit beta)
- SMTNL1 (smoothelin like 1)
- C4orf51 (chromosome 4 open reading frame 51)
- BOLL (boule RNA binding protein)
- PCDH19 (protocadherin 19)
- NPIPA6 (nuclear pore complex interacting protein family, member A6)
- MXRA8 (matrix remodeling associated 8)
- TF (transferrin)
- CHD9NB (CHD9 neighbor)
- CCDC196 (coiled-coil domain containing 196)
- PLCD4 (phospholipase C delta 4)
- SEL1L2 (SEL1L2 adaptor subunit of SYVN1 ubiquitin ligase)
- CDH22 (cadherin 22)
- INSL6 (insulin like 6)
- DAGLA (diacylglycerol lipase alpha)
- TMC5 (transmembrane channel like 5)
- STAB1 (stabilin 1)
- TMEM234 (transmembrane protein 234)
- ANKRD65 (ankyrin repeat domain 65)
- G0S2 (G0/G1 switch 2)
- XKRX (XK related X-linked)
- SMYD2 (SET and MYND domain containing 2)
- EOLA2 (endothelium and lymphocyte associated ASCH domain 2)
- RANBP3L (RAN binding protein 3 like)
- CHCT1 (CHD1 helical C-terminal domain containing 1)
- SATB2 (SATB homeobox 2)
- RAD51B (RAD51 paralog B)
- SMARCAD1 (SNF2 related chromatin remodeling ATPase with DExD box 1)
- PPP2CB (protein phosphatase 2 catalytic subunit beta)
- SPMIP4 (sperm microtubule inner protein 4)
- THAP12 (THAP domain containing 12)
- AMOTL1 (angiomotin like 1)
- EPS8 (EGFR pathway substrate 8, signaling adaptor)
- NDC80 (NDC80 kinetochore complex component)
- DHX15 (DEAH-box helicase 15)
- TPM3 (tropomyosin 3)
- SERP1 (stress associated endoplasmic reticulum protein 1)
- TRIP10 (thyroid hormone receptor interactor 10)
- SLC13A4 (solute carrier family 13 member 4)
- SYAP1 (synapse associated protein 1)
- DCHS1 (dachsous cadherin-related 1)
- RAP1GAP2 (RAP1 GTPase activating protein 2)
- NUP133 (nucleoporin 133)
- CHD2 (chromodomain helicase DNA binding protein 2)
- TRDN (triadin)
- LECT2 (leukocyte cell derived chemotaxin 2)
- MARVELD3 (MARVEL domain containing 3)
- GPER1 (G protein-coupled estrogen receptor 1)
- TRAPPC14 (trafficking protein particle complex subunit 14)
- RSPO2 (R-spondin 2)
- ILDR1 (immunoglobulin like domain containing receptor 1)
- TMEM245 (transmembrane protein 245)
- FBXO27 (F-box protein 27)
- NUDT13 (nudix hydrolase 13)
- TTYH2 (tweety family member 2)
- GKAP1 (G kinase anchoring protein 1)
- TYSND1 (trypsin like peroxisomal matrix peptidase 1)
- SLCO2A1 (solute carrier organic anion transporter family member 2A1)
- HUWE1 (HECT, UBA and WWE domain containing E3 ubiquitin protein ligase 1)
- ANKRD11 (ankyrin repeat domain 11)
- EIF3G (eukaryotic translation initiation factor 3 subunit G)
- ACVR1 (activin A receptor type 1)
- AP1S1 (adaptor related protein complex 1 subunit sigma 1)
- RHOF (ras homolog family member F, filopodia associated)
- LINGO2 (leucine rich repeat and Ig domain containing 2)
- ZNF585B (zinc finger protein 585B)
- SH3BP5L (SH3 binding domain protein 5 like)
- PRKD1 (protein kinase D1)
- ZSCAN23 (zinc finger and SCAN domain containing 23)
- COA8 (cytochrome c oxidase assembly factor 8)
- SHANK2 (SH3 and multiple ankyrin repeat domains 2)
- ST6GAL2 (ST6 beta-galactoside alpha-2,6-sialyltransferase 2)
- H1-10 (H1.10 linker histone)
- TSLIG3A (tRNA splicing ligase complex subunit 3A)
- SLC35A4 (solute carrier family 35 member A4)
- RAB11A (RAB11A, member RAS oncogene family)
- STEAP2 (STEAP2 metalloreductase)
